Gene list: RTN4RL2
Species: Homo sapiens
Database: Harmonizome dataset CM4AI KOLF21J CRISPRi Gene Perturbation Atlas
Description: reticulon 4 receptor-like 2.  (NCBI Entrez Gene Database, 349667)
Set type: gene perturbation
Association: gene-gene perturbation associations by differential expression of gene A following perturbation of gene B
Measurement: gene expression by RNA-seq

Increased expression (239):
MAP1LC3C, OR10A6, CES5A, TKTL1, MTTP, DSG3, TBR1, SIGLEC9, UCN2, SSTR3, GYPB, MBLAC1, MAGEA6, BTN1A1, DMP1, OAS2, KLF17, ERBB4, SYCP2, MS4A6E, FOLR1, CD274, ASB15, USP26, GIMAP4,
SLC23A3, RPEL1, LDHC, PRR27, PNLDC1, KIAA1755, TP53INP2, LEP, RNASE9, HRG, ZC2HC1B, CPLX3, GALR3, LGALS2, SLC9C2, ABCG5, B3GALT2, PTGER4, GLRA3, KHDC3L, CX3CR1, LONRF3, GRIN2C, BMP5, GHRH,
LGALS7B, OR56B2, RAB6D, ALPG, SQOR, ZNF728, C3AR1, OR10H1, UNC93A, AVPR1A, CLDN16, OR1R1, CBLIF, GARIN5B, H2BW2, TBC1D3I, CPNE8-AS1, LIPT2-AS1, DEFB109B, C8orf90, LOC124903372, INSYN1, SPAAR, C20orf204, H4C14,
ASB11, FIMP1, MYOT, SLC9A3, APOBEC1, TLR2, DMBX1, CYP3A4, OR2AT4, CD79A, PIK3CG, PTGDR2, PRR4, CCR7, OOSP1, BDKRB1, MYEOV, DOK7, GRAP, SELL, HTR3C, PRDM7, GPR83, PNPLA1, PLEK2,
IRF5, PMP2, MYF5, PSG8, PSG7, AKR7A3, CNTF, EDN2, PGR, PRSS37, IL17REL, LY6G6D, APOB, CLEC7A, ERVV-2, FOXF1, ANKRD55, NGB, CBX8, ADAP1, NKX6-2, CST1, EFCAB3, KLHL6, ISL2,
TEKT5, RWDD2A, P2RX6, PLA1A, EGR3, TEX12, PRPH, CLEC4D, TREH, NPHS2, CLRN1, EMX2, PRM1, WFDC6, PDCD1LG2, CALHM1, PKDREJ, PTHLH, ASTL, ASCL5, TBX15, CACNA2D4, ZBED6, APOL3, CSTA,
MB, FGF10, SMPD1, FOXP3, CCNO, ST18, CFI, GALNTL5, GCSAML, GCNT3, RIIAD1, PGM5, CACNG3, FCER1G, TM4SF19, MMP1, ACTR3C, DDX4, KCNA7, CARD9, ACKR2, ACSM5, CALML5, SERPINB8, SP100,
GH1, HPGDS, MEPE, MYT1L, WAS, TACR1, KIAA2012, ODAD2, MIA3, TRIM36, MNT, HTR7, VDAC2, EVC2, ZNF780B, PDE11A, CIITA, PYROXD2, TMEM268, STAM, NACC2, SVBP, PRKAA1, ATF3, EYA3,
VARS1, RADIL, LRRC56, DLG1, ATP8B4, MGAT1, BRDT, POM121L2, HSPB2, KCNJ11, CATSPERD, SULT1A2, PCDHA1, ATF2, CYP20A1, GPC2, MRPL40, CARD11, C9orf78, MRPL41, PLSCR1, RIOK3, SLC35D1, KLHL14, ACTR10,
HFE, PGBD1, DUSP4, ERCC6L, IQCB1, ADAMTS8, KLHL26, PPM1G, UNC80, RTN2, CUX2, FSTL5, PTRH1, TRMT5

Decreased expression (127):
- CYB561D1 (cytochrome b561 family member D1)
- SCNN1G (sodium channel epithelial 1 subunit gamma)
- PRDM6 (PR/SET domain 6)
- CDHR4 (cadherin related family member 4)
- ALOX15 (arachidonate 15-lipoxygenase)
- S100A14 (S100 calcium binding protein A14)
- TIMD4 (T cell immunoglobulin and mucin domain containing 4)
- PDF (peptide deformylase, mitochondrial)
- FNDC7 (fibronectin type III domain containing 7)
- POU5F2 (POU domain class 5, transcription factor 2)
- RLN1 (relaxin 1)
- CACNA1I (calcium voltage-gated channel subunit alpha1 I)
- SLC51B (SLC51 subunit beta)
- ACTG2 (actin gamma 2, smooth muscle)
- OSGIN1 (oxidative stress induced growth inhibitor 1)
- C5AR1 (complement C5a receptor 1)
- PEAR1 (platelet endothelial aggregation receptor 1)
- MMP21 (matrix metallopeptidase 21)
- GPR22 (G protein-coupled receptor 22)
- LRRC63 (leucine rich repeat containing 63)
- GFI1B (growth factor independent 1B transcriptional repressor)
- LOC124906010 (uncharacterized LOC124906010)
- ZFP92 (ZFP92 zinc finger protein)
- BAAT (bile acid-CoA:amino acid N-acyltransferase)
- H3C13 (H3 clustered histone 13)
- IP6K3 (inositol hexakisphosphate kinase 3)
- THSD8 (thrombospondin type 1 domain containing 8)
- IGIP (IgA inducing protein)
- SHISA8 (shisa family member 8)
- HSD17B1 (hydroxysteroid 17-beta dehydrogenase 1)
- RBPJL (recombination signal binding protein for immunoglobulin kappa J region like)
- C4orf50 (chromosome 4 open reading frame 50)
- ATP5MGL (ATP synthase membrane subunit g like)
- LOC124904542 (uncharacterized LOC124904542)
- AGO3 (argonaute RISC catalytic component 3)
- KANSL3 (KAT8 regulatory NSL complex subunit 3)
- JKAMP (JNK1/MAPK8 associated membrane protein)
- ZNF345 (zinc finger protein 345)
- SNF8 (SNF8 subunit of ESCRT-II)
- FBXO48 (F-box protein 48)
- PPP1R14B (protein phosphatase 1 regulatory inhibitor subunit 14B)
- USP30 (ubiquitin specific peptidase 30)
- CYP2U1 (cytochrome P450 family 2 subfamily U member 1)
- B3GALNT1 (beta-1,3-N-acetylgalactosaminyltransferase 1 (Globoside blood group))
- POU2F3 (POU class 2 homeobox 3)
- SMIM20 (small integral membrane protein 20)
- CREG2 (cellular repressor of E1A stimulated genes 2)
- MAOA (monoamine oxidase A)
- ABCA3 (ATP binding cassette subfamily A member 3)
- FJX1 (four-jointed box kinase 1)
- ZNF513 (zinc finger protein 513)
- SUSD1 (sushi domain containing 1)
- BDH1 (3-hydroxybutyrate dehydrogenase 1)
- LRP11 (LDL receptor related protein 11)
- HTR2C (5-hydroxytryptamine receptor 2C)
- AP3D1 (adaptor related protein complex 3 subunit delta 1)
- HCCS (holocytochrome c synthase)
- CDH9 (cadherin 9)
- LYSMD2 (LysM domain containing 2)
- RPL5 (ribosomal protein L5)
- TRIM34 (tripartite motif containing 34)
- LHFPL4 (LHFPL tetraspan subfamily member 4)
- POU3F1 (POU class 3 homeobox 1)
- SLC39A14 (solute carrier family 39 member 14)
- PRPSAP1 (phosphoribosyl pyrophosphate synthetase associated protein 1)
- AMPH (amphiphysin)
- NT5DC1 (5'-nucleotidase domain containing 1)
- EP400 (E1A binding protein p400)
- NUDT12 (nudix hydrolase 12)
- MZT2B (mitotic spindle organizing protein 2B)
- NWD1 (NACHT and WD repeat domain containing 1)
- TMEM225B (transmembrane protein 225B)
- MYL12B (myosin light chain 12B)
- PSPN (persephin)
- EGLN3 (egl-9 family hypoxia inducible factor 3)
- CDHR3 (cadherin related family member 3)
- CERS1 (ceramide synthase 1)
- MTERF2 (mitochondrial transcription termination factor 2)
- TMEM132E (transmembrane protein 132E)
- PTGES3 (prostaglandin E synthase 3)
- MRPL30 (mitochondrial ribosomal protein L30)
- POU2AF3 (POU class 2 homeobox associating factor 3)
- ARMCX3 (armadillo repeat containing X-linked 3)
- SLC25A43 (solute carrier family 25 member 43)
- FBXW5 (F-box and WD repeat domain containing 5)
- GSS (glutathione synthetase)
- CILK1 (ciliogenesis associated kinase 1)
- TRABD (TraB domain containing)
- KCNMA1 (potassium calcium-activated channel subfamily M alpha 1)
- BRD3OS (BRD3 opposite strand)
- BCL2L10 (BCL2 like 10)
- MXRA8 (matrix remodeling associated 8)
- RNF125 (ring finger protein 125)
- ASB2 (ankyrin repeat and SOCS box containing 2)
- TMSB15C (thymosin beta 15C)
- FADS6 (fatty acid desaturase 6)
- NRG4 (neuregulin 4)
- MORN2 (MORN repeat containing 2)
- NTAQ1 (N-terminal glutamine amidase 1)
- FBLN7 (fibulin 7)
- SMDT1 (single-pass membrane protein with aspartate rich tail 1)
- SYF2 (SYF2 pre-mRNA splicing factor)
- SPC25 (SPC25 component of NDC80 kinetochore complex)
- LEPROTL1 (leptin receptor overlapping transcript like 1)
- CRLF3 (cytokine receptor like factor 3)
- ANAPC10 (anaphase promoting complex subunit 10)
- SERF2 (small EDRK-rich factor 2)
- ZNF212 (zinc finger protein 212)
- QPRT (quinolinate phosphoribosyltransferase)
- PTPRT (protein tyrosine phosphatase receptor type T)
- PCMT1 (protein-L-isoaspartate (D-aspartate) O-methyltransferase)
- TSPAN7 (tetraspanin 7)
- ULK2 (unc-51 like autophagy activating kinase 2)
- SAP25 (Sin3A associated protein 25)
- KIRREL2 (kirre like nephrin family adhesion molecule 2)
- CHD9NB (CHD9 neighbor)
- HAPLN4 (hyaluronan and proteoglycan link protein 4)
- POLR2H (RNA polymerase II, I and III subunit H)
- INSYN2A (inhibitory synaptic factor 2A)
- ADGRA2 (adhesion G protein-coupled receptor A2)
- SMIM1 (small integral membrane protein 1 (Vel blood group))
- PPP1R3F (protein phosphatase 1 regulatory subunit 3F)
- DIDO1 (death inducer-obliterator 1)
- RAI14 (retinoic acid induced 14)
- TAF9 (TATA-box binding protein associated factor 9)
- ARHGEF5 (Rho guanine nucleotide exchange factor 5)
- MED7 (mediator complex subunit 7)
